Organism: Homo sapiens
Source: Harmonizome dataset CMAP Signatures of Differentially Expressed Genes for Small Molecules
Set type: small molecule perturbation
Association: gene-small molecule associations by differential expression of gene following small molecule perturbation
Measurement: gene expression by microarray

Increased expression (99):
- LILRB3 (leukocyte immunoglobulin like receptor B3)
- TRBC1 (T cell receptor beta constant 1)
- TNFRSF8 (TNF receptor superfamily member 8)
- KCTD17 (potassium channel tetramerization domain containing 17)
- ATP13A2 (ATPase cation transporting 13A2)
- ZMIZ2 (zinc finger MIZ-type containing 2)
- CTNNA1 (catenin alpha 1)
- CSRP3 (cysteine and glycine rich protein 3)
- FGFR1 (fibroblast growth factor receptor 1)
- CLCN4 (Cl-/H+ antiporter 4)
- HTR4 (5-hydroxytryptamine receptor 4)
- ATP10A (ATPase phospholipid transporting 10A (putative))
- KCNS1 (potassium voltage-gated channel modifier subfamily S member 1)
- LAMA4 (laminin subunit alpha 4)
- ATAT1 (alpha tubulin acetyltransferase 1)
- HOXA3 (homeobox A3)
- OPTN (optineurin)
- SSTR2 (somatostatin receptor 2)
- ARVCF (ARVCF delta catenin family member)
- CEP164 (centrosomal protein 164)
- SETBP1 (SET binding protein 1)
- RAB3D (RAB3D, member RAS oncogene family)
- ARHGEF15 (Rho guanine nucleotide exchange factor 15)
- NFKB2 (nuclear factor kappa B subunit 2)
- MEF2C (myocyte enhancer factor 2C)
- HOXB5 (homeobox B5)
- RGS4 (regulator of G protein signaling 4)
- NXF2 (nuclear RNA export factor 2)
- SYNDIG1 (synapse differentiation inducing 1)
- GCH1 (GTP cyclohydrolase 1)
- CACNA1I (calcium voltage-gated channel subunit alpha1 I)
- IGFBP5 (insulin like growth factor binding protein 5)
- CXCR6 (C-X-C motif chemokine receptor 6)
- IQCK (IQ motif containing K)
- ACADS (acyl-CoA dehydrogenase short chain)
- LZTS3 (leucine zipper tumor suppressor family member 3)
- CGA (glycoprotein hormones, alpha polypeptide)
- EPHB2 (EPH receptor B2)
- PIP (prolactin induced protein)
- GPR3 (G protein-coupled receptor 3)
- COL9A3 (collagen type IX alpha 3 chain)
- ADH1B (alcohol dehydrogenase 1B (class I), beta polypeptide)
- KLF3 (KLF transcription factor 3)
- CCL22 (C-C motif chemokine ligand 22)
- MFAP3L (microfibril associated protein 3 like)
- DCAF4 (DDB1 and CUL4 associated factor 4)
- BTN2A3P (butyrophilin subfamily 2 member A3, pseudogene)
- GSK3A (glycogen synthase kinase 3 alpha)
- KMO (kynurenine 3-monooxygenase)
- SPATA1 (spermatogenesis associated 1)
- NALF1 (NALCN channel auxiliary factor 1)
- VPS13A (vacuolar protein sorting 13 homolog A)
- NUDT18 (nudix hydrolase 18)
- INF2 (inverted formin 2)
- PYGB (glycogen phosphorylase B)
- SAA3P (serum amyloid A3, pseudogene)
- COPZ2 (coat protein complex I subunit zeta 2)
- SCN10A (sodium voltage-gated channel alpha subunit 10)
- DAB2 (DAB adaptor protein 2)
- FLJ21369
- GATA2 (GATA binding protein 2)
- PMP22 (peripheral myelin protein 22)
- SBNO2 (strawberry notch homolog 2)
- GJA8 (gap junction protein alpha 8)
- NF2 (NF2, moesin-ezrin-radixin like (MERLIN) tumor suppressor)
- NUP88 (nucleoporin 88)
- ELAC1 (elaC ribonuclease Z 1)
- GABRB2 (gamma-aminobutyric acid type A receptor subunit beta2)
- HPR (haptoglobin-related protein)
- RAB11B (RAB11B, member RAS oncogene family)
- NFKBIB (NFKB inhibitor beta)
- CA12 (carbonic anhydrase 12)
- MAPK7 (mitogen-activated protein kinase 7)
- CCKAR (cholecystokinin A receptor)
- PDE8B (phosphodiesterase 8B)
- IGFBP4 (insulin like growth factor binding protein 4)
- OTUB1 (OTU deubiquitinase, ubiquitin aldehyde binding 1)
- GPRIN2 (G protein regulated inducer of neurite outgrowth 2)
- LIMK1 (LIM domain kinase 1)
- ADORA1 (adenosine A1 receptor)
- PTPRF (protein tyrosine phosphatase receptor type F)
- DLX2 (distal-less homeobox 2)
- PTGES (prostaglandin E synthase)
- ADARB1 (adenosine deaminase RNA specific B1)
- RIPOR2 (RHO family interacting cell polarization regulator 2)
- RTEL1 (regulator of telomere elongation helicase 1)
- PLAT (plasminogen activator, tissue type)
- KSR1 (kinase suppressor of ras 1)
- GPC1 (glypican 1)
- MPZL1 (myelin protein zero like 1)
- PRELP (proline and arginine rich end leucine rich repeat protein)
- DDR1 (discoidin domain receptor tyrosine kinase 1)
- CACNG4 (calcium voltage-gated channel auxiliary subunit gamma 4)
- OLFM1 (olfactomedin 1)
- TGFB1 (transforming growth factor beta 1)
- DTX2 (deltex E3 ubiquitin ligase 2)
- SLAMF7 (SLAM family member 7)
- RAB11FIP3 (RAB11 family interacting protein 3)
- SEMA4G (semaphorin 4G)

Decreased expression (98):
- A1CF (APOBEC1 complementation factor)
- ABHD17B (abhydrolase domain containing 17B, depalmitoylase)
- ADAM10 (ADAM metallopeptidase domain 10)
- ADAM23 (ADAM metallopeptidase domain 23)
- AGPAT4 (1-acylglycerol-3-phosphate O-acyltransferase 4)
- BANK1 (B cell scaffold protein with ankyrin repeats 1)
- BNC2 (basonuclin zinc finger protein 2)
- BTBD18 (BTB domain containing 18)
- BTBD8 (BTB domain containing 8)
- C1orf56 (chromosome 1 open reading frame 56)
- CD300C (CD300c molecule)
- CDK3 (cyclin dependent kinase 3)
- CDS2 (CDP-diacylglycerol synthase 2)
- CFP (complement factor properdin)
- CLCN2 (chloride voltage-gated channel 2)
- CLEC2D (C-type lectin domain family 2 member D)
- CPAP (centrosome assembly and centriole elongation protein)
- CRY2 (cryptochrome circadian regulator 2)
- DNAJB2 (DnaJ heat shock protein family (Hsp40) member B2)
- DRC9 (dynein regulatory complex subunit 9)
- EEIG1 (estrogen-induced osteoclastogenesis regulator 1)
- EFNA3 (ephrin A3)
- EML4 (EMAP like 4)
- FEM1C (fem-1 homolog C)
- FGL2 (fibrinogen like 2)
- FKBP5 (FKBP prolyl isomerase 5)
- FLT4 (fms related receptor tyrosine kinase 4)
- G0S2 (G0/G1 switch 2)
- GK3 (glycerol kinase 3)
- GNA13 (G protein subunit alpha 13)
- GPR27 (G protein-coupled receptor 27)
- GRAMD1B (GRAM domain containing 1B)
- GTF2I (general transcription factor IIi)
- HLA-J (major histocompatibility complex, class I, J (pseudogene))
- HP1BP3 (heterochromatin protein 1 binding protein 3)
- ICAM5 (intercellular adhesion molecule 5)
- IKZF5 (IKAROS family zinc finger 5)
- INCENP (inner centromere protein)
- IREB2 (iron responsive element binding protein 2)
- KANSL1L (KAT8 regulatory NSL complex subunit 1 like)
- KCTD20 (potassium channel tetramerization domain containing 20)
- KLF1 (KLF transcription factor 1)
- KLHL12 (kelch like family member 12)
- KLHL28 (kelch like family member 28)
- LMAN1 (lectin, mannose binding 1)
- LTC4S (leukotriene C4 synthase)
- MED9 (mediator complex subunit 9)
- MEGF8 (multiple EGF like domains 8)
- MILR1 (mast cell immunoglobulin like receptor 1)
- NCS1 (neuronal calcium sensor 1)
- NLK (nemo like kinase)
- NR1H3 (nuclear receptor subfamily 1 group H member 3)
- NRBP1 (nuclear receptor binding protein 1)
- NSUN6 (NOP2/Sun RNA methyltransferase 6)
- NUBPL (NUBP iron-sulfur cluster assembly factor, mitochondrial)
- OPA3 (outer mitochondrial membrane lipid metabolism regulator OPA3)
- PADI2 (peptidyl arginine deiminase 2)
- PIK3R5 (phosphoinositide-3-kinase regulatory subunit 5)
- PLEKHM2 (pleckstrin homology and RUN domain containing M2)
- PMCH (pro-melanin concentrating hormone)
- POLM (DNA polymerase mu)
- POLR1F (RNA polymerase I subunit F)
- POM121 (POM121 transmembrane nucleoporin)
- PROCR (protein C receptor)
- PRR4 (proline rich 4)
- R3HCC1L (R3H domain and coiled-coil containing 1 like)
- RAB11FIP5 (RAB11 family interacting protein 5)
- RNF126P1 (ring finger protein 126 pseudogene 1)
- RTL10 (retrotransposon Gag like 10)
- RUSC2 (RUN and SH3 domain containing 2)
- SAMD9 (sterile alpha motif domain containing 9)
- SENP7 (SUMO specific peptidase 7)
- SHARPIN (SHANK associated RH domain interactor)
- SIRAL2 (SIR2 antiphage like 2)
- SLC25A22 (solute carrier family 25 member 22)
- SLC7A2 (solute carrier family 7 member 2)
- SMPD2 (sphingomyelin phosphodiesterase 2)
- SOX12 (SRY-box transcription factor 12)
- SPRING1 (SREBF pathway regulator in golgi 1)
- ST8SIA4 (ST8 alpha-N-acetyl-neuraminide alpha-2,8-sialyltransferase 4)
- STAG3L4 (STAG3 cohesin complex component like 4 (pseudogene))
- STEEP1 (STING1 ER exit protein 1)
- STK4 (serine/threonine kinase 4)
- TBC1D19 (TBC1 domain family member 19)
- TCTN2 (tectonic family member 2)
- TRAPPC14 (trafficking protein particle complex subunit 14)
- TRIM25 (tripartite motif containing 25)
- TSPYL2 (TSPY like 2)
- UAP1L1 (UDP-N-acetylglucosamine pyrophosphorylase 1 like 1)
- UBQLN4 (ubiquilin 4)
- WNT10B (Wnt family member 10B)
- ZC3H12A (zinc finger CCCH-type containing 12A)
- ZNF137P (zinc finger protein 137, pseudogene)
- ZNF155 (zinc finger protein 155)
- ZNF225 (zinc finger protein 225)
- ZNF345 (zinc finger protein 345)
- ZNF528 (zinc finger protein 528)
- ZNF552 (zinc finger protein 552)

Set: tobramycin-2481
